CPC016 MCF7 6H-pq 401-10.0
Homo sapiens, Enrichr library LINCS L1000 Chem Pert

Set type: genes differentially expressed after treatment with a drug or compound
Resource: https://clue.io/

Up-regulated or higher (45):
- ADH5 (alcohol dehydrogenase 5 (class III), chi polypeptide)
- ADRB3 (adrenoceptor beta 3)
- AHNAK (AHNAK nucleoprotein)
- AP1M2 (adaptor related protein complex 1 subunit mu 2)
- ARID1A (AT-rich interaction domain 1A)
- ARID5B (AT-rich interaction domain 5B)
- ATG9A (autophagy related 9A)
- ATP2A3 (ATPase sarcoplasmic/endoplasmic reticulum Ca2+ transporting 3)
- BBS4 (Bardet-Biedl syndrome 4)
- BGN (biglycan)
- CA14 (carbonic anhydrase 14)
- CARMIL1 (capping protein regulator and myosin 1 linker 1)
- CCDC92 (coiled-coil domain containing 92)
- CCHCR1 (coiled-coil alpha-helical rod protein 1)
- CCR9 (C-C motif chemokine receptor 9)
- CD59 (CD59 molecule (CD59 blood group))
- CERS4 (ceramide synthase 4)
- COLGALT2 (collagen beta(1-O)galactosyltransferase 2)
- CREB3L1 (cAMP responsive element binding protein 3 like 1)
- CYLD (CYLD lysine 63 deubiquitinase)
- CYSLTR2 (cysteinyl leukotriene receptor 2)
- DHRS2 (dehydrogenase/reductase 2)
- DNAI2 (dynein axonemal intermediate chain 2)
- DNAJC22 (DnaJ heat shock protein family (Hsp40) member C22)
- DNAJC4 (DnaJ heat shock protein family (Hsp40) member C4)
- DNAL4 (dynein axonemal light chain 4)
- FAM184A (family with sequence similarity 184 member A)
- FAM53B (family with sequence similarity 53 member B)
- FGFR4 (fibroblast growth factor receptor 4)
- FZD1 (frizzled class receptor 1)
- GAA (alpha glucosidase)
- GNAS (GNAS complex locus)
- GULP1 (GULP PTB domain containing engulfment adaptor 1)
- HHEX (hematopoietically expressed homeobox)
- HOXA11 (homeobox A11)
- IGFBP1 (insulin like growth factor binding protein 1)
- MELK (maternal embryonic leucine zipper kinase)
- NEDD4L (NEDD4 like E3 ubiquitin protein ligase)
- RASGRF1 (Ras protein specific guanine nucleotide releasing factor 1)
- RFC5 (replication factor C subunit 5)
- RFX5 (regulatory factor X5)
- SH3BP5 (SH3 domain binding protein 5)
- SPAG7 (sperm associated antigen 7)
- TSPAN6 (tetraspanin 6)
- VAT1 (vesicle amine transport 1)

Down-regulated or lower (27):
ATP6V0E1, ARHGAP28, KAT8, ITGA2, CTTN, EPS8, FPGS, NACA, ELOC, CA12, ANXA7, HAVCR1, HUS1, NOTCH1, NAXD, PPFIBP2, KRTAP9-9, EIF3M, MOCS2, CLPX, PPIA, CASKIN2, TBXA2R, PMS2P5, DTNA,
SPICE1, KAT7
